Organism: Homo sapiens
Source: Enrichr library LINCS L1000 Chem Pert
Set type: genes differentially expressed after treatment with a drug or compound
Resource: https://clue.io/

Up-regulated or higher (27):
IMPA2, LSM5, CPB1, CYBA, SRGN, AQP3, RRAGD, ENPP2, PSAT1, SOX4, CITED2, EPHX1, SLC7A11, NEBL, TGIF1, H3-3B, CD99, MID1, CRIM1, PLAAT3, GLUL, GJA1, MAN2A1, SMAD3, SPP1,
ANXA1, NTS

Down-regulated or lower (36):
ADRB2, ARHGEF2, CCND1, CLTB, CPE, DDC, DUSP4, DUSP6, E2F2, ENC1, FGL2, FOSL1, GAL, GCH1, HMGCS2, IER3, IKZF1, KRT23, MAP1B, MGLL, MYC, NPTX2, NT5E, OSBPL10, PRELP,
PRKAR2B, PRSS2, PRSS3, RTN1, SLPI, SORBS2, SORL1, SOX9, SPRY1, STX1A, TOX

Set: LJP005 MDAMB231 3H-PD-184352-0.12
